Organism: Rattus norvegicus
Source: Enrichr library DrugMatrix
Set type: genes differentially expressed in rat or human cells and tissues after a compound
Resource: https://ntp.niehs.nih.gov/drugmatrix/

Up-regulated or higher (320):
Abcb11, Abcc2, Abhd17c, Abhd2, Abhd8, Abi1, Acaa1b, Acaa2, Acly, Acy1, Adh1c, Adora1, Afg3l2, Ahcy, Akr1a1, Akr1c14, Akr1d1, Akr7a3, Alb, Anapc11, Ankrd13c, Aox1, Apcs, Apoa5, Apoc1,
Araf, Asgr1, Asic3, Atp5mc1, Atp5mc2, Atp5mf, Atp5pb, Atp5po, Atp6ap2, Atp6v0b, Azgp1, Baat, Bola1, Bri3, C13h1orf115, C1qbp, C9, Casp4, Ccng1, Cd14, Cd302, Cdc50a, Cdo1, Cdv3l1, Chchd3,
Chmp5, Churc1, Ciapin1, Cidea, Cisd1, Cisd3, Clpx, Cmbl, Coa5, Commd8, Comt, Cope, Cox17, Cox18, Cox7b, Cr1l, Creg1, Cth, Ctsl, Cuta, Cxcl1, Cxcl11, Cxcl9, Cyp2a2, Cyp2c11,
Cyp2c6, Cyp2e1, Cyp3a18, Cyp3a23-3a1, Cyp51, Ddx39a, Ddx50, Depp1, Dhrs1, Dnase2b, Dnttip2, Dph3, Dynll2, Echdc2, Eef1b2, Eef1g, Egln1, Eif2s1, Eif2s2, Eif3g, Eif3h, Eif4e2, Eif5, Exosc4, F10,
Fabp1, Fam216a, Fam32a, Fbxo7, Fetub, Fez2, Fnbp4, Ftcd, Fth1, G0s2, G6pd, Gc, Gclc, Gclm, Gfer, Ghdc, Gnpnat1, Gspt1, Gsr, Gsta2, Gstm1, Gsta3, Gstp1, Gstt3, H1f0, Haao,
Hao2, Hmox1, Hnrnpf, Hrg, HSD3B, Hspa8, Hspb8, Hspe1, Ibsp, Insig2, Irf7, Itih4, Itpa, Jagn1, Jtb, Katnbl1, Pnp, Lamp1, Lamtor1, Ldhal1, Lgals3, Lgals8, Lypla2, Maml3, Map2k5,
Mapk6, Mgat4b, Micos10, Mrpl16, Mrpl28, Mrpl41, Mrpl43, Mrpl53, Mrpl9, Mrto4, Msmo1, Mtarc2, Mtus1, Naxd, Ndufa3, Ndufaf8, Ndufb10, Ndufb7, Ndufb8, Nedd8, Nifk, Nit1, Nme2, Nop53, Nqo1,
Nsa2, Nsun2, Ntmt1, Oas1k, Osbpl9, Oser1, Ostf1, Pacc1, Pah, Papolb, Pdcd2, Pdcd6ip, Pdrg1, Pelo, Pfdn1, Pgam1, Pgk1, Pgrmc1, Phb2, Pkp2, Plin3, Plrg1, Pmvk, Pold4, Pole4,
Pon1, Ppa1, Ppp1r3c, Ppp2ca, Prdx1, Prelid1, Prodh2, Prps1, Psma2, Psma5, Psma6, Psmb3, Psmb7, Psmc1, Psmd5, Psme2, Ptgr1, Pttg1ip, Pum3, Rab11a, Rab17, Rab5if, Ran, Rbis, Rbm3,
Rbpms2, RGD1561181, RGD1565157, Rheb, Rnh1, Rpl10a, Rpl12, Rpl21, Rpl29, Rpl32, Rpl35a, Rps10, Rps17, Rps3a, Rps5, Rps6, Rps8, Rsl1d1, Rtcb, Sar1b, Scp2, Sdc2, Sec11a, Selenof, Selenop,
Serp1, Serpina10, Serpina3c, Serpina3m, Serpina3n, Serping1, Serpini2, Shfl, Shmt2, Skap2, Slc22a1, Slc3a2, Slc40a1, Snrpel1, Sod1, Sod2, Spcs3, Srd5a1, Srsf5, Srxn1, Stard10, Stmp1, Sult1a1, Swi5, Taldo1,
Tbca, Tcp1, Tfam, Timcc, Timm10, Timm13, Timm23, Timm8a1, Tln2, Tmed10, Tmed2, Tmed7, Tmed9, Tmem147, Tmem205, Tmem223, Tmem256, Trnt1, Tst, Ttc1, Txn1, Txndc12, Ube2j2, Ufsp2, Ugdh,
Ugp2, Ugt2b15, Uqcrh, Use1, Uso1, Usp18, Usp3, Vamp4, Vdac2, Vdac3, Vegfa, Vkorc1, Wbp1l, Wdr36, Wfdc2, Wsb2, Xpo1, Yrdc, Zwint

Down-regulated or lower (280):
A2m, Acadm, Acsl4, Acta1, Acta2, Adam15, Adm, Adora3, Adss2, Agrn, Akt1, Aldh3a2, Ang, Anxa5, Aopep, Apoa1, Apoa2, Apoe, Arf4, Arhgef7, Armc10, Atp5f1d, Banf1, Bex3, Bmp1,
Brox, Bsg, Bzw1, C2, C5h1orf174, Ca3, Calm2, Calm3, Canx, Carhsp1, Cav1, Cavin3, Ccl2, Ccn2, Cd1d1, Cd276, Cd63, Cdc42, Cdh1, Cdh17, Cdipt, Cfl1, Ciao2b, Clcc1, Cnn2,
Cnn3, Cog2, Col4a1, Col4a5, Copb2, Cpb2, Cpd, Cpne3, Cryab, Csrp1, Ctsf, Cul3, Cxcl16, Cyp2c22, Daam1, Dcakd, Ddi2, Ddx42, Ddx6, Decr1, Dennd5a, Dis3l, Dnpep, Dpagt1, Dsp,
Dstn, Dus1l, Dusp2, Dusp3, Dync1i2, Dync1li2, Dynll1, Ebpl, Lbp, Eif3a, Eif5b-ps1, Enpp3, Erp29, Esam, Fads1, Fads3, Fam107b, Farsb, Fhl2, Fkbp1a, Flna, Fmo5, Fndc3b, Furin, Gadd45a,
Galnt2, Gdi2, Glod5, Gnb1, Gpnmb, Gpx2, Grhpr, Grn, Gusb, Gypc, Havcr1, Hexa, Hhex, Hipk1, Hmga2, Hmgn1, Hp, Hprt1, Hspa5, Ilk, Itgb1, Itih3, Jun, Kank1, Kcna2,
Kmt5a, Lamtor2, Laptm4b, Larp7, Lcn2, Ldha, LOC100910973, LOC120101643, LOC685548, Lrpap1, Lsr, Lurap1l, Maob, Marcksl1, Mbd3, Mfge8, Mgat3, Mgmt, Mterf4, Mtmr11, Myadm, Myh9, Nap1l4, Naxe, Nedd4,
Net1, Nfe2l2, Ninj1, Nipsnap1, Nipsnap3a, Nisch, Nlgn2, Nnt, Npc2, Nptxr, Nudt21, Orm1, Palm2akap2, Pawr, Pcbp1, Pdia3, Pdia4, Pdlim1, Pdlim5, Pecr, Pgap6, Plat, Plbd2, Plcg1, Pls3,
Poglut1, Pon2, Popdc2, Ppp2cb, Ppp3ca, Prdx2, Prdx4, Prkd3, Proc, Ptpn11, Ptpn21, Ptprj, Pyroxd2, Rab11b, Raly, Rarres2, Rbbp7, Rbp1, Reln, RGD1564906, Rhoc, Rnaset2, Rnf128, Rnf5, Rpl39,
Rpl6, Rps11, Rps19, Rps20, Rras, Rras2, Rrp7a, S100a10, S100a16, S100b, Scrn2, Sdhd, Selenbp1, Selenow, Septin2, Serpinb9, Sert1, Sf3b2, Sft2d2, Sh3bgr, Slc25a3, Slc2a9, Slc31a2, Slc35b2, Slc38a4,
Snw1, Sorbs2, Sox4, Spp2, Sptbn1, Srm, Srsf11, Stat3, Stmn1, Stt3b, Stx4, Sypl1, Tacr1, Tagln, Tagln2, Tars1, Tceal8, Tceal9, Tes, Tgm2, Tjp1, Tjp2, Tln1, Tm4sf4, Tmem128,
Tmem14c, Tmem175, Tmem222, Tmem98, Tmod3, Tpm4, Tpt1, Trak2, Tram1, Trappc1, Trim28, Trpc4ap, Tsc22d1, Tsc22d4, Tspan3, Ttyh3, Tuba1b, Tubb5, Ube2g2, UGT1A6, Usp48, Vmp1, Vps51, Vsig10, Wbp2,
Wdr1, Ypel3, Zeb1, Zfp36l1, Zfx

Set: Norethindrone-125 uM in DMSO-Rat-Primary rat hepatocytes-1d
